# USP2

Organism: Homo sapiens
Source: Harmonizome dataset LINCS L1000 CMAP CRISPR Knockout Consensus Signatures
Set type: gene perturbation
Association: gene-gene associations by differential expression of gene A following perturbation of gene B
Measurement: gene expression by L1000 assay

ubiquitin specific peptidase 2. This gene encodes a member of the family of de-ubiquitinating enzymes, which belongs to the peptidase C19 superfamily. The encoded protein is a ubiquitin-specific protease which is required for TNF-alpha (tumor necrosis factor alpha) -induced NF-kB (nuclear factor kB) signaling. This protein deubiquitinates polyubiquitinated target proteins such as fatty acid synthase, murine double minute 2 (MDM2), MDM4/MDMX and cyclin D1. MDM2 and MDM4 are negative regulators of the p53 tumor suppressor and cyclin D1 is required for cell cycle G1/S transition. Multiple alternatively spliced transcript variants encoding different isoforms have been identified. [provided by RefSeq, Aug 2011] (NCBI Entrez Gene Database, 9099)

Increased expression (250):
CSTA LCN2 CA12 S100A9 DEFB1 ADD3 HSPB1 COG7 CAPG FXYD2 BAMBI TNFSF10 HERPUD1 EMX2 MAL LTF CETN2 ACP3 YPEL5 CAMK2N1 MRPL40 IGFBP2 PITX3 PRKCA PDZK1IP1
RNASE2 RGS10 SNHG32 GSTP1 SERPINB2 PLBD1 TUBB2A RPS5 E2F2 BPHL AOC1 CXCL1 S100A8 BBOX1 GPX1 SCNN1A SCAND1 COCH GSTO1 LGALS2 ALOX5AP APOBEC3G ENC1 CST1 TARBP1
CDH16 DLK1 TSPO CTSH SCN3A GJA1 NME4 MRPL33 BLVRB HTRA1 DIRAS3 ARL3 SLC16A4 EAF2 C1orf54 SLC3A1 DNAJB9 VNN1 BBLN ANXA1 NUDT4 HCFC1R1 QPCT TNFAIP3 LYRM4
BCL11A TNNT1 CST7 ZNF277 ZNF467 PRSS21 TRIOBP MLF1 PRAME PFDN5 IFT20 PRG2 CLDN10 FAM162A RHCG RPL26L1 FCN1 NDUFB5 HDDC2 H2AC25 RAB13 GALNT14 RCAN1 MS4A3 CST3
SLC44A4 CCNB1IP1 ETFB NRGN GUCY2C VCAN KRT6A TCN1 SULT1C2 SOSTDC1 RRAS IPO13 WFDC2 PTGS2 HSD11B2 BCL2A1 PPP1R3C BABAM2 SLC4A1 BMP4 ECI2 CYBA CXCL3 IFT52 ATP5MC2
TP53I3 ARHGEF3 RNASE6 PLCB1 BIK NDUFA3 COX7A2L SAT1 MSMO1 RNF167 GYPC RPL36 NMU RPS14P3 ETHE1 FOLR1 KDELR3 MRPL23 ITGAE VCAM1 POLR2I FOXG1 RNASE3 VAMP8 LZTS3
RPS27L TFDP2 SRGN DHRS7 DEF8 ERAP2 POLDIP2 LILRA2 QRSL1 P3H2 SLC15A2 ERGIC3 FAM171A1 ATP6V1F CNIH4 STXBP2 CPPED1 FOXC1 SERPINB6 MYL6B GPSM3 BCL7C CALB1 ATP5F1C PKM
PECR NQO1 RPL14 KLK10 SKIC8 SLPI TACSTD2 NIPSNAP1 KRT15 KLK8 SESN1 S100A12 RSL1D1 LSM1 IFT27 SH3TC1 KYNU UBE2L6 MYCL ALCAM BPGM IL6ST ERCC1 GLIPR1 NUSAP1
PITPNC1 ANO10 H1-10 CTSG CD9 ACSM3 DAXX CAPNS1 SIRT3 DPEP1 BST1 SMAGP TSPAN31 LRRC23 MVP GDI2 CRYM TCEAL9 CLMN EPHX1 NPC2 KCNJ15 RIPK4 NEBL PARL
KLK11 DNALI1 BCL2L1 NDUFAB1 NPY CUEDC2 STON1 CD48 IGBP1 PSMB8 UROS SCO2 RPP40 BMERB1 DHRS3 EAPP RBKS CD74 PPP1R16B BLNK BASP1 TAF10 CXCL8 PEG3 S100A7

Decreased expression (250):
ASPN, FABP4, TFF3, COL14A1, COL15A1, NEAT1, ADH1B, PDGFRL, PCDH17, SLC20A1, SPARCL1, POSTN, DUSP5, MFAP4, RGS5, SLIT2, MYH11, TENT4A, EIF4G1, CALCA, COQ8A, TENT5A, DYNLL1, DNAJA3, SYNM,
ADO, NBPF10, DDX3X, EPB41L3, CILP, CYP26B1, EGR2, RET, HOPX, TAGLN, KANK2, PMP22, ADIPOQ, INSR, CCL8, SAMD4A, IGF1, GREM1, MFAP5, ACKR3, HSPB8, LPCAT1, VWF, PLA2G2A, PDLIM3,
SERPING1, DDR2, FNBP1, APOLD1, TIMP3, TRIM36, HSD17B2, GOLGA8A, SFRP4, PLXNC1, DDX21, MAN2A1, BTBD3, ETS2, TPD52, PAFAH1B1, ENPP1, NFATC3, CCNA2, MTUS1, PLIN1, IRS1, RBM6, UGT2B17, GCH1,
ADGRF5, HNRNPA2B1, CXCR4, GOLGA8H, NUCLEOLIN, SCGB2A2, CCT5, LUM, CD93, ANGPTL2, MTCL1, TCERG1, LMO3, EGFL6, ACTG2, PCGF3, DNAJB6, SKIC2, STK10, ABHD3, THBS4, SLCO4A1, SLC29A1, HNRNPH2, CDH5,
SLC39A6, COMP, HNRNPM, PLN, FEN1, NCOA2, DPT, TRIO, HSPA9, FBLN1, A2M, LCP1, SRSF1, ZBTB35, BAHCC1, CAV1, VCL, RAB8A, SEMA6A, AOC3, TXLNA, DNMT1, LGALS13, RSAD2, CHP2,
EEF1A2, DICER1, NR4A1, CASP7, EIF3B, ABCA8, SNAP25, DDAH1, GYG2, ATP1A2, TMEM70, G0S2, SKP2, FOXN3, PLCB4, CERK, NLGN4X, TXNRD1, RBM26, ISLR, PDGFD, CALCB, OLFM1, PCSK1, ZC3H13,
MXRA5, OGT, RPS6KA5, PTGIS, VCP, CTSK, FZD10, SCGB1D2, RGS16, CCL4, GLS, SRSF5, CPE, SLC38A1, PAX6, HMGCS1, HSD17B6, AVL9, SMC1A, CYB5R2, PXDN, PSMD11, MRPS30, PRDX2, NEFH,
TRIP13, GAS1, CTSZ, DCLK1, ELN, DPYSL3, IGF2BP3, TTC39A, CRISPLD2, PNISR, COL16A1, PRKDC, NPY1R, KIF14, MCM2, ACKR1, PDE3B, NFIB, TMBIM6, INTS3, MGLL, PNN, MCOLN1, REEP1, DOCK9,
FMOD, MMP3, LPIN2, MAB21L2, ETS1, MELK, PCSK5, CRY1, KPNB1, TCIM, MCM3, RUNX1T1, MAEA, SNX1, MAP3K4, PWWP3A, HTATSF1, ELOVL5, FILIP1L, TSC22D2, SHOX2, RNF38, C4BPB, MAP7, SDHA,
CES3, MCAM, RARRES2, TNS1, PLCB3, AEBP1, MFAP2, ADIPOR2, TARDBP, EDNRB, SNRK, OGN, PIP, CD320, STK26, PLPP2, GBP1, COL10A1, CCL19, PPP2R1B, CHN1, PRRC2C, MCM7, LAMA4, DHX15

Link: https://ncbi.nlm.nih.gov/gene/9099
